BRD-K00627859_-666_MCF7_6.0_h_10.0_um
Homo sapiens, Harmonizome dataset LINCS L1000 CMAP Signatures of Differentially Expressed Genes for Small Molecules

Set type: small molecule perturbation
Association: gene-small molecule associations by differential expression of gene following small molecule perturbation
Measurement: gene expression by L1000 assay

Increased expression (125):
1060P11.3, ABCG2, ABHD4, AKAP12, ALDOC, ALOX5, ANXA6, APLP1, ASNS, ATF3, ATP1B1, ATP8A1, BAD, C14orf132, CALCOCO2, CCL5, CD2, CD47, CD69, CD96, CDH17, CDKN1A, CDKN1C, CHAC1, CLDND1,
CORO1A, COTL1, CREM, CXCR4, CYFIP2, DDIT4, DHRS7, EPB41L2, FABP7, FAM171A1, FBLN5, FCMR, FOXO4, FYB1, GABARAPL1, GABRE, GCH1, GDF15, GEM, GLRX, GNG12, GSN, GSTA4, HMOX1, HPCAL1,
HSPA1A, IFI27, IFI6, IFITM1, IFT57, IGFBP2, IL2RG, IL32, ITM2A, ITM2C, KIF5C, KLRB1, LCK, LEF1, LPIN1, MAN1A1, ME1, MID1, MLF1, MLLT11, MXRA7, NES, NEU1, OPN3, PBXIP1,
PCK1, PCSK1, PCSK1N, PEG10, PGF, PLEKHB1, PNMA2, PRAME, PRKACB, PRKCA, PROCR, RAB29, RAMP1, RBP1, RCAN1, REEP1, RPS11, RTN1, SAT1, SCPEP1, SEMA4D, SERPINB9, SERPINE2, SFTPC, SGCE,
SLC1A1, SOX11, SRD5A1, SRGN, STAB1, STK26, STOM, STXBP1, SYNGR3, SYNM, TMSB15A, TNFAIP3, TNFRSF10B, TPP1, TRAC, TRBC1, TRIM2, TSPAN7, TUBA1A, UBE2L6, UCHL1, UCP2, WASF3, WFS1, WLS

Decreased expression (88):
SCNN1A LARP1 GATA3 MT1E FASN DUT RHOH CRISP3 IL1RN SOX4 ANPEP XBP1 CHERP KRT5 RRS1 DDX21 KEAP1 TFAP2A GPRC5A MARCKS GLUL POSTN FAP ADIRF PLK1
TACSTD2 H2BC8 TLR4 LCN2 PATZ1 VCAN SLPI VTCN1 KPNB1 DENND2D ATF5 IRX5 CD24 ATF1 S100A7 KRT14 GPNMB THBS1 TNS3 MYC S100A9 MFAP5 S100A2 PIP EPS8L1
MLPH S100A8 SPDEF MYB SYNCRIP DSP RBM47 LTF CCND1 KAT6B MAFB KLK10 MSMB PPRC1 CKAP4 ZHX2 H2AC6 MTA1 KRT19 SUV39H1 ESR1 POLR3E CSTA AZGP1 AKAP8
KCNJ15 GABPB1 TFAP2B ING3 KRT15 FAM20B KRT6A EREG PAF1 MEPCE JADE2 TBC1D9 PSCA
